# LJP009 HA1E 24H-JWE-035-0.37

Organism: Homo sapiens
Source: Enrichr library LINCS L1000 Chem Pert
Set type: genes differentially expressed after treatment with a drug or compound
Resource: https://clue.io/

Up-regulated or higher (30):
- AKR1C3 (aldo-keto reductase family 1 member C3)
- ALDOA (aldolase, fructose-bisphosphate A)
- ANPEP (alanyl aminopeptidase, membrane)
- AQP9 (aquaporin 9)
- BEX1 (brain expressed X-linked 1)
- C2CD2 (C2 calcium dependent domain containing 2)
- CCNA1 (cyclin A1)
- CFI (complement factor I)
- CYP1B1 (cytochrome P450 family 1 subfamily B member 1)
- ENPP2 (ectonucleotide pyrophosphatase/phosphodiesterase 2)
- FOXG1 (forkhead box G1)
- KDM5D (lysine demethylase 5D)
- MAP4K4 (mitogen-activated protein kinase kinase kinase kinase 4)
- MET (MET proto-oncogene, receptor tyrosine kinase)
- MICAL2 (microtubule associated monooxygenase, calponin and LIM domain containing 2)
- MOK (MOK protein kinase)
- NCALD (neurocalcin delta)
- NFIB (nuclear factor I B)
- RARRES1 (retinoic acid receptor responder 1)
- RHOV (ras homolog family member V)
- RPS4Y1 (ribosomal protein S4 Y-linked 1)
- SCGB2A1 (secretoglobin family 2A member 1)
- SFRP1 (secreted frizzled related protein 1)
- SNAP25 (synaptosome associated protein 25)
- SPINK1 (serine peptidase inhibitor Kazal type 1)
- SRGN (serglycin)
- TFAP2A (transcription factor AP-2 alpha)
- TGM2 (transglutaminase 2)
- UPK1B (uroplakin 1B)
- WDTC1 (WD and tetratricopeptide repeats 1)

Down-regulated or lower (38):
ACKR3, ADGRG6, CCND1, CD200, COL11A1, COMP, COXFA4L2, CTSZ, CXCL10, CXCL9, DDX60, DEPTOR, EMP3, FCGBP, FHL1, HDAC9, IFI44, IFI6, IFIT1, IRF9, KRT6A, LY6D, MAN1A1, MGP, MRPL19,
MYL9, NDRG1, PCP4, PERP, PKIG, PSPH, RBPMS, RGS5, ROBO1, STAT1, TIMP3, TPD52L1, XIST
